Organism: Homo sapiens
Source: Enrichr library LINCS L1000 Chem Pert Consensus Sigs
Set type: genes differentially expressed after treatment with a drug or compound
Resource: https://maayanlab.cloud/sigcom-lincs/#/Download

Up-regulated or higher (244):
BAG3, PSAT1, MAFF, MOSPD1, UAP1, TXNDC9, VAMP8, TUBB2A, KAZN, INHBE, SLC75A1, EZR, GPX7, SCPEP1, CAPN6, SOX9, LARP6, TMEM47, SIK1, COQ10B, GATM, PTHLH, HSPH1, ZFAND5, CXCL6,
CXCL8, TTC28, MMRN1, MCL1, SNAI2, HSP90AA1, PMAIP1, MAMLD1, TXNL4B, TNFAIP6, ATF3, FABP5, PEG3, ZFP36, CD36, MICAL1, HSPA9, CHAC1, THBD, KLHL21, EFHD1, TBPL1, G3BP1, HSPA13, POPDC3,
CCNG2, PTGER4, ZNF331, GSTM3, MAP1LC3B, SEC24D, CTSW, TFPI, STOM, TOB1, BAALC, FNDC3B, CDKN1C, MICALL2, KDM6B, SUCO, CGRRF1, GBA3, PFKFB3, DUSP5, TUFT1, GADD45A, ACSL4, STC2, ANPEP,
PTP4A1, STX1A, IL6, RRAGC, FBN2, PLK2, IER5, FGF13, DENND1B, PCK1, SQSTM1, KDM5D, TAC1, FLNA, EIF1AY, ATF4, CRISP3, CDKN1A, BBOX1, YWHAB, GULP1, OSER1, S100P, NRBF2, CXCL14,
HLA-C, FTH1, CXCL12, PRTN3, IFRD1, ACKR3, SCGB1D2, CACYBP, CSRP1, NTRK2, FABP1, DNAJB4, ARPP19, SOWAHC, SPAG9, CEBPB, RAP1B, CHIC2, ELANE, RTN2, MMP10, ANXA1, UPP1, ZYX, BPHL,
RBM34, DDIT4, RNASE2, TM4SF20, MS4A3, TAP1, ALDOB, SERPINB1, DDIT3, HPGD, MSMO1, SLC2A5, SERPINB5, FABP4, HSPA6, LAMP2, PENK, TENT5A, FLNC, RAPGEF2, PROM1, S100A9, HBEGF, PTX3, MGAM,
DLK1, SLC38A2, SLC1A1, JMJD6, MGLL, LMCD1, ATP2B1, CLDN10, PPP1R15A, DNAJB1, CXCL2, FBLN5, MTERF3, CST7, DDX10, IL11, GAS1, BTG1, SLC20A1, CXCL1, CITED2, RSL24D1, CCL5, RUNX3, CRYAB,
TGIF1, TCIM, CSGALNACT2, TUBB2B, CD55, DNAJA1, RNF114, DNAJB9, HMOX1, HBD, ARMCX1, S100A6, CLC, HSPA2, DCX, FTL, ENPP1, PDZK1, HMGCS1, RND3, RET, CLU, IFI27, SRGN, EDNRB,
TSC22D2, EDN3, SST, KLF4, AZU1, TNC, GPM6B, HSPA5, HSPA1A, ISG20, BTG3, IL33R, IRF1, FMO1, DNAJC6, ARC, YPEL5, KLF10, HSD17B2, HBP1, CLTB, DSG3, INSM1, DDX3Y, ETV5,
DOK5, EIF1, PPARG, BCAT1, UGT2A3, NTS, HSPA8, DHRS2, PHLDA1, CEACAM1, CTH, CA2, VCAM1, SCGB2A2, GEM, ABCB1, AQP3, HEBP1, ANXA5

Down-regulated or lower (244):
FBLN1, GRHL2, RTN1, SORD, GSAP, IPO13, CCN3, ESRP2, VOPP1, CEBPZ, ENTPD1, TMEM106B, NCAM1, CHIT1, GATC, MGST2, MTHFD1, NIPSNAP2, FIS1, CCL20, F5, AKAP12, HMGA2, DPYSL3, SMAD1,
EPHB2, RAB25, MRPL23, PDAP1, CASP8, PFN2, PREPL, ESR1, FUCA1, ALG8, GALNT7, GUSB, ARHGDIB, CLDN4, CADM1, NDUFB2, GAB2, RGS5, MSMB, NR2F6, BEX1, ASPN, IL27RA, GTPBP8, FPGS,
RRS1, SCNN1A, SHTN1, LSM5, SERPINF1, IFITM3, PTP4A3, DIPK1A, PRELP, INPP5A, ALCAM, RESF1, FKBP10, DNTT, CKB, LY96, NBL1, DPM3, TMT1A, ATP6V0E2, COL11A1, BTG2, PLXDC1, ZBED5, LUM,
PRR7, JCHAIN, SNAP25, SPON1, TIA1, ACP5, CASD1, PALMD, LAMA4, MKNK1, RCAN2, NKX2-1, TMEM106C, RANBP1, FXYD5, SINHCAF, NME4, RGS10, GTF2I, BTBD3, TM9SF3, THBS2, SYT1, SFTPB, STEAP1,
HOPX, EIF5A, SFTPC, IKZF1, ELK3, RNASE6, PACSIN3, CHST15, CSGALNACT1, SFRP4, CFI, A2M, RPIA, TF, FEN1, PFKL, COMP, PON2, FANCL, PCBP4, MGP, SLC19A1, EPCAM, CHN2, LRRC15,
HLA-DQB1, LOXL2, RAB20, SLC26A2, MDFIC, NOTCH3, ADA, VSNL1, AP1M2, TCF4, LMO3, KHNYN, CLDN3, GANAB, AKR7A2, EFR3A, RETREG1, PIEZO2, NCAPD3, POLE2, CKLF, TACSTD2, EIF2S3, APBA2, MAGEA12,
GOT2, ALDH1A3, CILP, MYOF, VWA1, COA1, PTGIS, LSM12, SFTPA2, C3, COL9A3, PLIN1, TNFSF4, SORBS2, REPIN1, ERAP2, EGFL6, POSTN, HLA-DMB, COL1A2, CREBL2, CTSK, RARRES2, F13A1, NUP85,
TRIM13, EXOSC4, HOXB6, TFEB, ABHD11, PLPP2, SNX10, TBXAS1, CHMP4A, CES1, CPVL, LMNB1, JAM3, EPHA3, SRSF1, POU2AF1, AEBP1, GINS1, MCCC2, NQO1, MYH10, WFDC2, PAXIP1, COL3A1, MECOM,
MRPL15, TTC39A, TNS3, UGP2, GSTT1, NLRP2, PLN, CD1E, ST6GAL1, GAS7, COA3, RFC3, NMB, LEF1, RFC5, LCN2, RFC2, SULF1, PLOD2, GIMAP4, LOXL1, VTCN1, MRPS35, DNPH1, TRIM44,
CCL19, IKBKE, SPARC, SORBS3, RUFY3, PCP4, RAB38, RNF144A, HOXB2, STK16, DNAJA3, MPI, MRPS7, PCOLCE, ALDH3A2, FUBP1, ITGBL1, GRB14, SPR

Set: Diphencyprone
